CRCGN016_MCF10A.WT.HP_24H:C08
Homo sapiens, Harmonizome dataset Carcinogenome Chemical Perturbation Carcinogenicity Signatures

cw-051 perturbation at 24 h in MCF10A.WT.HP (Carcinogenome)

Set type: small molecule perturbation
Association: gene-small molecule perturbation associations by differential expression of gene following small molecule perturbation
Measurement: gene expression by L1000 assay

Increased expression (139):
HMOX1 DDX10 CTSL TXNRD1 MTHFD2 STX1A EPHB2 POLD4 ABHD6 GLRX UGDH TRIB3 FHL2 CHAC1 SERPINE1 GFPT1 GARS1 MLLT11 PHGDH SLC7A11 EIF4EBP1 AARS1 SQSTM1 ASNS PCK2
PSAT1 GCLM MAP4K4 LRP10 OLFML2B NUCB2 ABCC2 ARHGEF2 C2CD2 CARS1 TSEN2 EGR1 TGFBI AGR2 CHIC2 GRB10 HERPUD1 CEBPG ABHD4 NRIP1 MAP7 SLC1A5 LIF VRK2 LOC128125814
YARS1 TRIB1 SLC1A4 SLC3A2 ITGA5 SMAD3 PPARG TARS1 CDK5RAP2 FN1 FLNB PYCR1 POPDC3 COLGALT2 IER3 IL1B FOSL1 AKR1C3 PRSS2 LARP6 HBEGF HMGA2 CSF2 CDCP1 SLC67A1
SYNGAP1 TBX2 COMP STC2 STEAP1 HSPA5 ALDH2 SHMT2 EGR3 FHOD1 CADM1 NCK2 SLC20A1 ATF4 SLC16A6 S100P SQOR PRSS3 NARS1 COL6A3 IGF2BP2 GPC1 TBCA SERPINE2 INPP1
SARS1 G0S2 DUSP6 IGFBP4 GPX2 XPOT MCUR1 UNC5B CNMD ADGRG2 IGHMBP2 SH2B3 VAT1 MARS1 PLEC SLCO1B3 CYP24A1 CHST11 DDR2 VEGFC SLC43A1 STAMBP HDLBP TPSG1 EDEM1
CALML5 JAK1 DVL3 HBA1 RHOF CASK ID2 LYPLA1-TCEA1 EEIG1 KAZALD1 TALDO1 PAPPA CALU SH3BGRL3

Decreased expression (120):
- PPIC (peptidylprolyl isomerase C)
- ADRB2 (adrenoceptor beta 2)
- NUP85 (nucleoporin 85)
- RNF167 (ring finger protein 167)
- S100A4 (S100 calcium binding protein A4)
- S100A8 (S100 calcium binding protein A8)
- HMGCR (3-hydroxy-3-methylglutaryl-CoA reductase)
- EXOSC4 (exosome component 4)
- SYNE2 (spectrin repeat containing nuclear envelope protein 2)
- ARID4B (AT-rich interaction domain 4B)
- HMGCS1 (3-hydroxy-3-methylglutaryl-CoA synthase 1)
- NOTCH1 (notch receptor 1)
- STMN1 (stathmin 1)
- SLC25A10 (solute carrier family 25 member 10)
- TSC22D3 (TSC22 domain family member 3)
- PPP2R5E (protein phosphatase 2 regulatory subunit B'epsilon)
- CPM (carboxypeptidase M)
- ADI1 (acireductone dioxygenase 1)
- DCK (deoxycytidine kinase)
- PRRG4 (proline rich and Gla domain 4)
- ZNF813 (zinc finger protein 813)
- UFM1 (ubiquitin fold modifier 1)
- KCTD2 (potassium channel tetramerization domain containing 2)
- SESN1 (sestrin 1)
- TDRD12 (tudor domain containing 12)
- XRCC6 (X-ray repair cross complementing 6)
- TRNAU1AP (tRNA selenocysteine 1 associated protein 1)
- NDUFS3 (NADH:ubiquinone oxidoreductase core subunit S3)
- NCAPD2 (non-SMC condensin I complex subunit D2)
- TRAP1 (TNF receptor associated protein 1)
- RFC3 (replication factor C subunit 3)
- LZTS3 (leucine zipper tumor suppressor family member 3)
- RALGDS (ral guanine nucleotide dissociation stimulator)
- MVD (mevalonate diphosphate decarboxylase)
- GMNN (geminin DNA replication inhibitor)
- FEN1 (flap structure-specific endonuclease 1)
- RPA3 (replication protein A3)
- JADE2 (jade family PHD finger 2)
- MRPS7 (mitochondrial ribosomal protein S7)
- CDKN1B (cyclin dependent kinase inhibitor 1B)
- GABRP (gamma-aminobutyric acid type A receptor subunit pi)
- ZBTB16 (zinc finger and BTB domain containing 16)
- MSMO1 (methylsterol monooxygenase 1)
- MTNAP1 (mitochondrial nucleoid associated protein 1)
- ZNF559-ZNF177 (ZNF559-ZNF177 readthrough)
- PSME3IP1 (proteasome activator subunit 3 interacting protein 1)
- SPIN2B (spindlin family member 2B)
- MDM2 (MDM2 proto-oncogene)
- ESRP2 (epithelial splicing regulatory protein 2)
- GPR6 (G protein-coupled receptor 6)
- RTL10 (retrotransposon Gag like 10)
- CAPN1 (calpain 1)
- MCAT (malonyl-CoA-acyl carrier protein transacylase)
- ALDOC (aldolase, fructose-bisphosphate C)
- TMC5 (transmembrane channel like 5)
- MICA (MHC class I polypeptide-related sequence A)
- CCDC47 (coiled-coil domain containing 47)
- FAIM (Fas apoptotic inhibitory molecule)
- GPS1 (G protein pathway suppressor 1)
- RPUSD2 (RNA pseudouridine synthase domain containing 2)
- CDC42EP4 (CDC42 effector protein 4)
- KRT24 (keratin 24)
- MUC1 (mucin 1, cell surface associated)
- LPL (lipoprotein lipase)
- MAP9 (microtubule associated protein 9)
- ANXA11 (annexin A11)
- RNF138 (ring finger protein 138)
- DPYD (dihydropyrimidine dehydrogenase)
- KAT8 (lysine acetyltransferase 8)
- AP4M1 (adaptor related protein complex 4 subunit mu 1)
- ITGB8 (integrin subunit beta 8)
- NME5 (NME/NM23 family member 5)
- NSDHL (NAD(P) dependent 3-beta-hydroxysteroid dehydrogenase NSDHL)
- CIAPIN1 (cytokine induced apoptosis inhibitor 1)
- ZNF629 (zinc finger protein 629)
- KBTBD4 (kelch repeat and BTB domain containing 4)
- MRPL12 (mitochondrial ribosomal protein L12)
- CDK1 (cyclin dependent kinase 1)
- RGS2 (regulator of G protein signaling 2)
- GTPBP8 (GTP binding protein 8)
- VEGFB (vascular endothelial growth factor B)
- ADGRL3 (adhesion G protein-coupled receptor L3)
- MRPL49 (mitochondrial ribosomal protein L49)
- ERI2 (ERI1 exoribonuclease family member 2)
- TFCP2L1 (transcription factor CP2 like 1)
- PHOX2B (paired like homeobox 2B)
- FKBP5 (FKBP prolyl isomerase 5)
- ARMC7 (armadillo repeat containing 7)
- SLC37A4 (solute carrier family 37 member 4)
- PALMD (palmdelphin)
- GGA3 (golgi associated, gamma adaptin ear containing, ARF binding protein 3)
- DPH2 (diphthamide biosynthesis 2)
- HERC6 (HECT and RLD domain containing E3 ubiquitin protein ligase family member 6)
- NFIB (nuclear factor I B)
- BIRC5 (baculoviral IAP repeat containing 5)
- NAA16 (N-alpha-acetyltransferase 16, NatA auxiliary subunit)
- UBE2C (ubiquitin conjugating enzyme E2 C)
- TAF11 (TATA-box binding protein associated factor 11)
- MED21 (mediator complex subunit 21)
- PRKAG2 (protein kinase AMP-activated non-catalytic subunit gamma 2)
- MAP3K11 (mitogen-activated protein kinase kinase kinase 11)
- PSME1 (proteasome activator subunit 1)
- ZCCHC10 (zinc finger CCHC-type containing 10)
- NUP107 (nucleoporin 107)
- NFIL3 (nuclear factor, interleukin 3 regulated)
- CXXC4 (CXXC finger protein 4)
- NIPSNAP2 (nipsnap homolog 2)
- FOXO1 (forkhead box O1)
- VAV3 (vav guanine nucleotide exchange factor 3)
- VPS51 (VPS51 subunit of GARP complex)
- FIRRM (FIGNL1 interacting regulator of recombination and mitosis)
- TTYH1 (tweety family member 1)
- MYNN (myoneurin)
- MAB21L1 (mab-21 like 1)
- DMD (dystrophin)
- CRIPT (CXXC repeat containing interactor of PDZ3 domain)
- ING4 (inhibitor of growth family member 4)
- TIMM8A (translocase of inner mitochondrial membrane 8A)
- TMLHE (trimethyllysine hydroxylase, epsilon)
- TRIM22 (tripartite motif containing 22)
